Gene set: LJP006 LNCAP 3H-GDC-0941-3.33
Species: Homo sapiens
Database: Enrichr library LINCS L1000 Chem Pert
Set type: genes differentially expressed after treatment with a drug or compound
Resource: https://clue.io/

Up-regulated or higher (42):
AKAP7, AMDHD2, ARID5B, C1R, C1S, C3, CACNA1A, CAPN1, CDKN1B, CLEC2B, DUSP6, ERBB3, F13A1, GABBR2, GOLGA8A, GPATCH8, HOOK2, HOXC6, HSD17B11, IFITM1, KCNK1, LDLR, MAFB, MBP, MXRA5,
NEFL, NPTXR, PCCB, PCMTD2, PDGFRA, PEG3, RBKS, SELENBP1, SELENOP, SKAP2, SLC17A7, SNAP25, SOD2, THAP11, TMT1A, TNFSF10, VSNL1

Down-regulated or lower (52):
- AGR2 (anterior gradient 2, protein disulphide isomerase family member)
- ALCAM (activated leukocyte cell adhesion molecule)
- ALDH1A2 (aldehyde dehydrogenase 1 family member A2)
- ANPEP (alanyl aminopeptidase, membrane)
- ANXA1 (annexin A1)
- ANXA3 (annexin A3)
- AZGP1 (alpha-2-glycoprotein 1, zinc-binding)
- CCDC86 (coiled-coil domain containing 86)
- CD24 (CD24 molecule)
- CDC25A (cell division cycle 25A)
- CEACAM5 (CEA cell adhesion molecule 5)
- CEACAM6 (CEA cell adhesion molecule 6)
- CSTA (cystatin A)
- CYP4B1 (cytochrome P450 family 4 subfamily B member 1)
- DDIT4 (DNA damage inducible transcript 4)
- DLK1 (delta like non-canonical Notch ligand 1)
- DUSP14 (dual specificity phosphatase 14)
- EGR2 (early growth response 2)
- GNAI1 (G protein subunit alpha i1)
- GPNMB (glycoprotein nmb)
- GPRC5A (G protein-coupled receptor class C group 5 member A)
- GREM1 (gremlin 1, DAN family BMP antagonist)
- GSTM3 (glutathione S-transferase mu 3)
- GUCY1A1 (guanylate cyclase 1 soluble subunit alpha 1)
- HBEGF (heparin binding EGF like growth factor)
- HSPA2 (heat shock protein family A (Hsp70) member 2)
- HSPA8 (heat shock protein family A (Hsp70) member 8)
- IFRD1 (interferon related developmental regulator 1)
- ISG15 (ISG15 ubiquitin like modifier)
- JMJD6 (jumonji domain containing 6, arginine demethylase and lysine hydroxylase)
- KLF4 (KLF transcription factor 4)
- LAMP3 (lysosome associated membrane protein 3)
- MAT2A (methionine adenosyltransferase 2A)
- MEIS2 (Meis homeobox 2)
- NDRG1 (N-myc downstream regulated 1)
- NIBAN1 (niban apoptosis regulator 1)
- NOP16 (NOP16 nucleolar protein)
- PCDH9 (protocadherin 9)
- PEA15 (proliferation and apoptosis adaptor protein 15)
- PEG10 (paternally expressed 10)
- PFKFB3 (6-phosphofructo-2-kinase/fructose-2,6-biphosphatase 3)
- PMAIP1 (phorbol-12-myristate-13-acetate-induced protein 1)
- PPP1R3C (protein phosphatase 1 regulatory subunit 3C)
- PRR15L (proline rich 15 like)
- PTHLH (parathyroid hormone like hormone)
- PXDC1 (PX domain containing 1)
- RGS4 (regulator of G protein signaling 4)
- RRS1 (regulator of ribosome synthesis 1)
- S100P (S100 calcium binding protein P)
- SDC2 (syndecan 2)
- TLE4 (TLE family member 4, transcriptional corepressor)
- TRIB3 (tribbles pseudokinase 3)
